Organism: Homo sapiens
Source: Enrichr library LINCS L1000 Chem Pert Consensus Sigs
Set type: genes differentially expressed after treatment with a drug or compound
Resource: https://maayanlab.cloud/sigcom-lincs/#/Download

Up-regulated or higher (242):
A2M, ABCA5, ABCC5, ABCG1, ABHD2, ABLIM1, ACAA1, ACTA2, ADGRG2, ADGRG6, ADO, AEBP1, ALDH1A1, ALDH1A2, ALDH5A1, AMIGO2, ANKRD10, APLP2, APOD, ASRGL1, ATG3, ATP6V0E2, ATP8B1, ATXN1, BCAS1,
BGN, BIRC3, BRINP3, BTBD3, C1QTNF3, CA10, CADM1, CAV2, CCP110, CD200, CDH19, CDK6, CHL1, CILP, CLEC11A, CLIC5, COBL, COCH, COL10A1, COL11A1, COL15A1, COL3A1, COL4A3, COL5A2, CPQ,
CPT1A, CRTC3, CSAD, CSE1L, CSGALNACT1, CUX1, DCN, DGKA, DHRS7, DLG5, DMXL1, DNAJC12, DOCK10, DOCK9, EGR2, EIF5A, ELOVL2, ELP1, EXOSC4, FAM111A, FAM169A, FBLN5, FBN1, FBXW12, FGF13,
FLRT3, FYB1, GAS1, GOLGA8A, GOLGA8H, GOLM1, GPATCH8, GPI, GRAMD1C, GRAMD2B, GREB1, HEY1, HGD, HMBOX1, HMG20B, HOXB7, HOXC4, HOXC6, HSPA12A, HSPA8, IDH3B, IGF1, IKZF1, IL1RAP, ISLR,
ITGA4, ITGA6, KCTD12, KIF18B, KLHL9, KRT7, KYNU, LAMA4, LAMB1, LAMC2, LAMP5, LAPTM4B, LEF1, LIMS1, LMCD1, LONP2, LPAR1, LRRC37A3, LSM5, LYPD1, MAF, MAP7, MATN2, MFAP3L, MID1,
MMP7, MON2, MORC4, MPPED2, MSMB, MT1F, MTDH, MTUS1, MXRA5, NAAA, NBL1, NCALD, NCAPD3, NDRG1, NEDD9, NEFH, NID1, NID2, NLGN4X, NME4, NOP56, NOTCH2NLA, NPIPA1, NPIPB3, NR2F6,
NUDT4, NUP210, OAS3, OGN, PAN2, PBX1, PBX3, PCDH9, PCSK5, PDE4B, PDGFC, PDGFRA, PDLIM5, PDZD2, PEG3, PILRB, PLA2G2A, PLLP, PNN, POLD4, PPP3CA, PRAME, PRKCQ, PRKD1, PRPF4,
PRR11, PRRX1, PRSS21, PSMB8, PTCH1, PTDSS1, PUF60, QPCT, RALGAPA1, RALGPS1, RBP1, REV3L, RNF144A, ROBO1, RTN1, RUFY3, S100A10, SCAF4, SCGB2A1, SCGB2A2, SCNN1A, SCUBE2, SEMA5A, SERPINA3, SERPINA5,
SERPINE2, SETD5, SFRP4, SH3YL1, SIM2, SLC15A2, SLC44A4, SLC48A1, SMC1A, SNRPE, SNX10, SOBP, SORD, SORL1, SPEN, SPOCK1, SPON1, SRC, SULF1, TAOK3, TAP1, TATDN2, TFCP2, THBS4, TIMM13,
TLE4, TMX4, TNFRSF21, TOX3, TRIM44, TSPAN8, TTC28, VCAN, WT1, WWTR1, ZBTB20, ZFPM2, ZNF264, ZNF302, ZNF652, ZNF721, ZNF83

Down-regulated or lower (245):
ADH1B, AK4, ALDH2, ALPL, ANGPTL2, ARMCX2, ASMTL, ASNSD1, ATF3, ATP2B4, ATP6V1D, BAG3, BBOX1, BEX1, C6, CA12, CA4, CAP2, CAPG, CBS, CBX6, CCDC85B, CCL5, CD52, CD9,
CDKN1B, CFD, CHCHD7, CHEK1, CHRDL1, CITED2, CKB, CLCN3, CLIC3, CLIC4, CLK3, CLTB, CNN1, CNPY3, COA7, CPA3, CRABP1, CRCT1, CRLF1, CRYAB, CST7, CSTB, CTSC, CTSZ, CXCL12,
CXCL14, CYB5A, DCK, DEPP1, DES, DNAJB6, DNAJB9, DNASE1L3, DNTT, DPM3, DUOX2, ECHDC3, EHD2, EIF1AY, EIF5, ELN, EMP1, ENO2, EPHX1, ERH, EVI2A, FABP7, FCGBP, FHL1, FKBP11,
FLNC, FOS, FOXG1, FRS2, FUCA1, FUT8, GAB2, GABRP, GAL, GALNT14, GALNT6, GATAD2A, GEM, GGH, GOLGA5, GPR88, GPRC5A, GTF2E2, GULP1, HACD1, HBP1, HERPUD1, HGF, HILPDA, HMOX1,
HPCAL1, HSPA14, HSPB8, IDH2, IDI1, IFI30, IFITM1, IGFBP4, IL6, ITFG1, JCHAIN, JMJD6, JUND, KDELR3, KDM5D, KLHL21, KRAS, KRT1, KRT13, KRT15, KRT16, L1TD1, LAMTOR3, LEFTY1, LIPG,
LMO3, LPL, LRRC17, LSS, LY6D, LY96, LYN, MAFB, MAFF, MAOA, MBP, MCOLN1, MFAP4, MICAL2, MILR1, MOSPD1, MUC2, MZB1, NAMPT, NEU1, NFE2L3, NKG7, NOTCH1, NPRL2, OLFM4,
OLFML2A, OXSR1, P4HA2, PCLAF, PCOLCE2, PDCD10, PDZK1IP1, PER1, PFKM, PGC, PI3, PLBD1, PLPP3, POU2AF1, PPL, PRDX3, PRKAR2B, PRKCH, PROM1, PSMD10, PTGES, PTPRK, PTX3, RAB33A, RAP2A,
RBPMS, RBX1, RFTN1, RGS5, RNASE1, RPA3, RPS4Y1, RTN2, S100A7, S100A8, S100A9, SAMSN1, SASH3, SDC4, SELENBP1, SELENOP, SERPINB1, SERPINB2, SERPINB4, SERPINE1, SESN1, SIX3, SLC16A6, SLC2A3, SLC43A3,
SLCO4A1, SLPI, SMAGP, SMPDL3A, SOCS2, SOX9, SPINK1, SPINK4, SPRR1A, SPRR2B, SPRR3, SSX2IP, STAB1, STC1, STC2, STEAP3, STK26, STX3, SUPV3L1, SYNC, TACSTD2, TFPI, TFPI2, TIMM8B, TMEM158,
TMEM59, TNFAIP1, TNNT3, TSC22D3, TSPAN4, TUBA4A, TXNDC9, UBB, UGP2, VPREB3, VSIG4, WIPI1, WIPI2, YPEL5, YWHAH, ZBTB16, ZBTB18, ZFP36, ZIC3, ZNF423

Gene list: PNU-282987
